Organism: Homo sapiens
Source: Enrichr library LINCS L1000 Chem Pert
Set type: genes differentially expressed after treatment with a drug or compound
Resource: https://clue.io/

Up-regulated or higher (164):
NPRL3, INPP5K, ANKRD36BP2, CERS4, GPR107, DTNA, NABP1, CCL25, NOTCH1, AURKA, ATP1A1, SOX11, AQP1, DENND5B, CCDC59, IGHM, ASIC2, BCLAF1, AKR1B1, DPYSL4, TCP10L3, ARHGAP28, SIRT3, IFT22, EDEM3,
BIRC5, NOS3, KLHL26, LRRC15, PMEPA1, SLC14A2, CHMP1B, AZGP1, HNF4G, AAMDC, FOXC2, MAP2K2, LAP3, CALY, PPP2R5B, ARL6IP1, NCR3, IFI44L, LRPAP1, LIMCH1, H4C4, ZNF91, BTNL3, C6orf62, BAP1,
HOMER2, DENR, ZNF586, BTD, ZNF821, APPBP2, ARRB2, PLEKHH3, UTP14A, SLC30A3, GK2, CH25H, ZNF862, AK2, ARHGAP35, CA14, GPR22, NBR1, HSP90B1, ARIH1, DPF2, ARID1A, ENTREP3, EZH2, ATP2B3,
MAGEB2, ARHGAP33, LOXL3, ATP2C1, PLS1, AP2S1, ERG, WASHC3, APOOL, CCDC144A, CYP51A1, CD44, BMP10, CORO1A, PTK2B, ADAMTS8, TRMT5, EN1, EPS8, CA6, DICER1, ADRA2A, APBA1, HNRNPAB, CCKAR,
PRCP, CLEC16A, SLC37A4, ARHGAP19, REEP5, UBE2C, HSPB1, CCDC81, MYOZ2, BCR, EHMT1, CLOCK, PMP22, NPTX1, ATP11A, DYNLT1, BIN2, NPBWR2, RAB27A, PHGDH, ESR1, C11orf71, ASPA, KANSL2, CIAO3,
C5, SH3BP5, CES2, ZNF83, PPP2R5C, PTMA, CCND1, PATZ1, PRKAG2, KCNJ12, AMDHD2, KXD1, ZC3H7B, APOE, HAVCR1, UBQLN2, CDC45, MEIS3P1, RFC2, TNIP1, CHMP4A, KERA, FAM149B1, ELAC2, OR10H2,
MTMR7, CNPY2, GRIK1, MAU2, SLC26A1, ADCY2, CD93, GLP2R, HSPH1, GYG2, RAB11B, CCR9, HEMK1, CGREF1

Down-regulated or lower (54):
ADAM28, ADGRF5, AHR, AKAP13, ANAPC5, APOC4, AQP1, ARHGAP11A, ASGR2, ATP9A, B4GALT7, BCAT1, BHLHE40, BLVRA, BNIP3L, BOP1, BTRC, CALCRL, CDC5L, CDK2, CSGALNACT2, CTH, CXCL3, CYB5B, DENND3,
DHRS3, DKC1, EFCAB14, ELAVL1, ELK1, FFAR2, FKBP4, GALR3, GUF1, H2BC8, HOXB6, HUS1, IDH1, IDH2, IDH3G, KDSR, KIAA0509, LIPA, LTK, MAP4, NAV2, OR10J1, PIK3C2B, PIK3R4, PPP2R5D,
PTPN6, SUV39H1, TMEM258, YRDC

Gene set: CPC006 SKMEL28 6H-BRD-K92317137-10.0
